Organism: Homo sapiens
Source: Harmonizome dataset CM4AI KOLF21J CRISPRi Gene Perturbation Atlas
Set type: gene perturbation
Association: gene-gene perturbation associations by differential expression of gene A following perturbation of gene B
Measurement: gene expression by RNA-seq

Increased expression (243):
FRMD7, KNG1, SLC46A3, IGFL3, PLIN1, ZEB2, OR2A42, EPPIN, OR2B2, TOMM20L, CASP4, NPPB, DUXB, SCG2, FAM153A, SLC22A11, CFHR3, CCKAR, CD274, ZACN, LILRA6, NYAP2, TNFRSF13B, CARD16, TBX15,
SH2D6, GJA10, LCN12, SMIM5, TTLL8, FABP12, GNRH2, MUC22, CYP26A1, CSNK2A3, TPPP, NMUR2, TMEM71, GNAT3, PTGER4, SKOR1, BMP8A, FAM90A1, TYRP1, CEP295NL, FOLR2, ARSF, RFPL2, ANKRD34A, PTGER1,
RTP1, OR2A7, FAM240C, TMEM271, ASDURF, H1-0, CCN3, STYXL2, IRAG2, CCN1, HAO2, ARX, ZNF726, GUCY1A1, NSG2, GPRASP3, LRRC8C-DT, LOC124906010, EZHIP, CFAP107, PPDPFL, MPIG6B, CGB3, TRARG1, RTL9,
SPACA9, TNNC2, HEY1, TAF9B, BHLHA9, TFEC, OR8D4, VSX2, ERVFRD-1, TRIM60, CLDN9, VIT, IFT20, COX7A1, SH3TC2, TSPO2, OR10AG1, TMPRSS7, TMPRSS6, SMPX, WNT16, XKR3, ABCA9, GATA6, POU2F3,
FAM133B, GDF6, ATP13A4, SLC22A9, ARHGAP28, TDRD10, ALOX15B, HOXD1, P2RY10, PAGE2B, AMER2, ADGRF1, CHRM4, CYP4Z1, CYP2C19, VWA3A, RHAG, IL40, ITGAD, SMYD1, KLHL41, KCNK9, SEMG1, CCL25, OR56A4,
DNAH10, CCL27, ERICH6, SPTBN5, TFAP2A, HHLA2, PCDHGB5, DEFB107B, LCN8, ZP1, TEX19, P2RX6, AHSG, OXER1, OR14A2, NKX6-2, FAIM2, LPO, NEUROD4, PASD1, CD226, IRX5, WFDC13, CASQ1, FKBP1C,
TEX29, CFI, SMCO1, PGPEP1L, KRTAP5-11, PPP1R3A, MAOB, KLK5, C4BPA, DLX3, TMPPE, RBBP8NL, PADI1, GRAPL, EPGN, P2RX3, NKX6-1, PIN4, CD52, PDLIM5, KLHDC8A, AOC3, SAT1, C5orf58, PCDH11X,
ALPK1, LAT2, MUS81, NENF, AGBL4, TMSB10, KIAA0753, SCN7A, TMEM98, EGFL7, SYVN1, SEPTIN6, EPHA6, GPR87, FPGS, BRDT, DSG3, PARP10, MYT1L, PREB, SHC2, RPS27, ROBO3, NIPAL1, TP53INP1,
HSDL1, NUFIP2, MTUS1, CACNA1D, RPS28, FOXO3, LRRC19, SALL4, SPDEF, KCNJ10, DAG1, C5AR2, CMKLR2, RPL28, CHMP2B, ORAI1, MNS1, SOS2, SLC24A2, DCDC1, MCPH1, TEX9, GPC6, CCNJL, PPP2R2C,
MEGF6, ARAP1, KIAA0825, KHDRBS1, FAT3, H2AC6, TOMM7, LTBR, GMPR2, POM121C, FABP5, UPF1, SDS, CPVL, ZNF547, ZCCHC18, SFMBT1, AZI2

Decreased expression (102):
- CCDC187 (coiled-coil domain containing 187)
- PLA2G10 (phospholipase A2 group X)
- MIXL1 (Mix paired-like homeobox)
- CHTF8 (chromosome transmission fidelity factor 8)
- SLCO1C1 (solute carrier organic anion transporter family member 1C1)
- CUBN (cubilin)
- ACKR3 (atypical chemokine receptor 3)
- CSPG4 (chondroitin sulfate proteoglycan 4)
- ACBD4 (acyl-CoA binding domain containing 4)
- SYPL2 (synaptophysin like 2)
- SLC22A7 (solute carrier family 22 member 7)
- HEPHL1 (hephaestin like 1)
- H3-5 (H3.5 histone)
- ABCC11 (ATP binding cassette subfamily C member 11)
- ZAR1L (zygote arrest 1 like)
- ZNF436 (zinc finger protein 436)
- SPDYE6 (speedy/RINGO cell cycle regulator family member E6)
- KLHL34 (kelch like family member 34)
- IL4I1 (interleukin 4 induced 1)
- TLR5 (toll like receptor 5)
- PROB1 (proline rich basic protein 1)
- HDAC11 (histone deacetylase 11)
- ITGAL (integrin subunit alpha L)
- HPX (hemopexin)
- SH2D4B (SH2 domain containing 4B)
- GABRR1 (gamma-aminobutyric acid type A receptor subunit rho1)
- CCDC74B (coiled-coil domain containing 74B)
- BTNL8 (butyrophilin like 8)
- PPA2 (inorganic pyrophosphatase 2)
- ORM2 (orosomucoid 2)
- SEL1L2 (SEL1L2 adaptor subunit of SYVN1 ubiquitin ligase)
- GPR18 (G protein-coupled receptor 18)
- ETNK2 (ethanolamine kinase 2)
- NFS1 (NFS1 cysteine desulfurase)
- NFKBID (NFKB inhibitor delta)
- TRNT1 (tRNA nucleotidyl transferase 1)
- INSIG2 (insulin induced gene 2)
- CDCA7L (cell division cycle associated 7 like)
- RHOT2 (ras homolog family member T2)
- GARIN2 (golgi associated RAB2 interactor family member 2)
- APBA2 (amyloid beta precursor protein binding family A member 2)
- GADD45A (growth arrest and DNA damage inducible alpha)
- RFX3 (regulatory factor X3)
- GNPDA1 (glucosamine-6-phosphate deaminase 1)
- UPF3A (UPF3A regulator of nonsense mediated mRNA decay)
- ADM2 (adrenomedullin 2)
- KNOP1 (lysine rich nucleolar protein 1)
- ZNF239 (zinc finger protein 239)
- ACCS (1-aminocyclopropane-1-carboxylate synthase homolog (inactive))
- SMIM18 (small integral membrane protein 18)
- NLRC4 (NLR family CARD domain containing 4)
- HSBP1L1 (heat shock factor binding protein 1 like 1)
- NLRP7 (NLR family pyrin domain containing 7)
- PCDHB12 (protocadherin beta 12)
- CDIN1 (CDAN1 interacting nuclease 1)
- U2AF1 (U2 small nuclear RNA auxiliary factor 1)
- CTDSPL2 (CTD small phosphatase like 2)
- SLCO2A1 (solute carrier organic anion transporter family member 2A1)
- GOLGA4 (golgin A4)
- PDLIM1 (PDZ and LIM domain 1)
- SP140L (SP140 like nuclear body protein)
- SOX21 (SRY-box transcription factor 21)
- HSP90AB1 (heat shock protein 90 alpha family class B member 1)
- ZNF154 (zinc finger protein 154)
- COL1A2 (collagen type I alpha 2 chain)
- SNAPIN (SNAP associated protein)
- DYNC1LI1 (dynein cytoplasmic 1 light intermediate chain 1)
- SUMO1 (small ubiquitin like modifier 1)
- SCT (secretin)
- BRD2 (bromodomain containing 2)
- TAC1 (tachykinin precursor 1)
- ZNF346 (zinc finger protein 346)
- CXADR (CXADR cell adhesion molecule)
- ANXA4 (annexin A4)
- HK1 (hexokinase 1)
- HEPH (hephaestin)
- DCAF17 (DDB1 and CUL4 associated factor 17)
- HNRNPH2 (heterogeneous nuclear ribonucleoprotein H2)
- RPL29 (ribosomal protein L29)
- SMOX (spermine oxidase)
- EPHX2 (epoxide hydrolase 2)
- RASA3 (RAS p21 protein activator 3)
- GPR156 (G protein-coupled receptor 156)
- CYP2R1 (cytochrome P450 family 2 subfamily R member 1)
- HSP90B1 (heat shock protein 90 beta family member 1)
- E2F5 (E2F transcription factor 5)
- GPI (glucose-6-phosphate isomerase)
- RUVBL2 (RuvB like AAA ATPase 2)
- HTR7 (5-hydroxytryptamine receptor 7)
- DCAF15 (DDB1 and CUL4 associated factor 15)
- ZDHHC13 (zDHHC palmitoyltransferase 13)
- DPEP1 (dipeptidase 1)
- CCDC136 (coiled-coil domain containing 136)
- ZNF654 (zinc finger protein 654)
- PLAA (phospholipase A2 activating protein)
- SFN (stratifin)
- CIAO1 (cytosolic iron-sulfur assembly component 1)
- SREK1IP1 (SREK1 interacting protein 1)
- EFCAB7 (EF-hand calcium binding domain 7)
- SBNO1 (strawberry notch homolog 1)
- DDX28 (DEAD-box helicase 28)
- SNX10 (sorting nexin 10)

Gene set: ASF1A
anti-silencing function 1A histone chaperone. This gene encodes a member of the H3/H4 family of histone chaperone proteins and is similar to the anti-silencing function-1 gene in yeast. The protein is a key component of a histone donor complex that functions in nucleosome assembly. It interacts with histones H3 and H4, and functions together with a chromatin assembly factor during DNA replication and repair. [provided by RefSeq, Jul 2008] (NCBI Entrez Gene Database, 25842)
